Organism: Homo sapiens
Source: KnockTF
Method: differential expression after knockdown or knockout of a transcription factor or cofactor; direction is not given

Most changed genes, in the source's order (499):
MIR4318, MIR450A1, MIR124-3, MIR1252, MIR520C, MIR522, MIR516A1, MIR19B2, NMI, MIR518F, MIR301B, SPAG17, MIR944, MIR525, MIR3612, MIR4266, MIR29B1, LOC729080, MIR1279, MIR379, PEBP4, MIR3146, TM4SF20, PRLR, MIR548B,
SEMG2, MYO1A, MT3, MIR4320, MSN, MIR30D, MIR3188, MIR154, THRSP, MARK1, ANKRD1, ENPEP, MIR4307, DHRS3, MIR1827, BCL11A, ACCS, C12orf56, CRPPA, LYZ, IGFBP3, MIR450B, NANOG, MIR454, MIR3921,
MIR3167, MIR4308, CNTNAP5, MIR3668, MIR3945, DSEL, CCL11, ARHGAP15, XCL1, CTHRC1, SEMG1, SYTL2, IL1RAPL2, MIR524, PI15, MIR921, MIR663B, CFHR3, NRXN1, MIR569, RIN2, MDGA2, MME, MIR3117, MIR573,
CXXC4, IFIT1, PSG1, SPRY4, IGF2BP2, SLPI, ZNF727, POU3F3, FIGN, MIR1275, NEBL, MIR320D1, LIX1L, GPR85, MIR759, MIR548F2, MIR146B, MIR3158-1, DKK1, POU4F2, LOC442028, MIR519C, HOXC10, DOCK3, DPRX,
LOC646471, CCDC83, MIR3914-1, ZNF540, PLXDC2, TPTE, SYCN, STC1, NDRG1, PCDH8, FASN, MIR1-2, PHYHIPL, MIR4282, MED27, CA9, MIR106A, ASS1, EML6, GSTA3, RIBC2, RPL39L, FXYD5, GATA6, EFHC2,
TRIB2, ARHGEF6, ADRA1A, ERAP2, TMEFF2, RIMS2, IRAK3, ACAN, PDE9A, GDF15, PRR15, KITLG, SOX5, RBM24, ZP1, FSTL1, CXCL10, CXCL13, IRAK1BP1, TPTE2P3, NEUROG2, ORAI3, MIR410, MIR3685, EPS8L1,
STEAP4, MIR340, MIR15A, MID1IP1, ANKRD30B, MIR133A1, MIR590, TIMP2, UGT8, SYT14, RGS1, ADAM7, PAX6, BANK1, RRAS, SYNPO2L, KRTAP4-8, FBN1, MIR938, ZNF594, JAM2, PLSCR1, CDHR3, CLUL1, PLSCR4,
FERMT3, GPR160, FOXP2, JPH3, TRPS1, HAL, MIR3943, NOVA1, IFI44, LYNX1, FGF7, MIR4276, PIK3AP1, MIR369, SMC1B, RHOBTB1, MIR101-2, FADS2, AMTN, MIR519B, SFT2D1, RYR3, ANKRD26P1, S100A6, CALR3,
STAC3, GALNTL6, ACSL4, UBE2W, CYB5R2, OSBPL6, IGF2BP1, OGN, SFMBT2, MIR519D, FSIP2, IFIT2, LIFR, LPAR3, SCG2, DSCR8, IFFO1, ODAD2, ANGPTL1, CDC50B, LRRC31, DOCK8, ASCL2, MPPED2, ZNF789,
TSPAN8, RGS13, POU6F2, LRRN3, LOC283299, ZNF608, MIR519E, DNER, PGC, ACSL1, TRIM29, JHY, TTPA, LOC400940, MARCKS, HS3ST3B1, C9orf57, MIR3121, MIR548F1, MIR1262, EXO1, RGS6, TMEM132D, SANBR, C1orf220,
KCNIP4, CPNE4, HMOX1, DPY19L2, LOC440461, PWWP3B, XRCC2, EOMES, MIR495, MIR216B, MIR10B, SCIN, MACROD1, NDST4, MIR3671, COPS7A, SSBP2, FAS-AS1, LONRF1, MIR548F3, REPS2, PCP4L1, ANO4, MIR2117, AADAC,
LOC646214, GCG, MIR3941, BCKDK, NMB, MIR520F, MIR578, TPH2, QDPR, OGFRL1, C5orf58, SUCNR1, LOC730101, PRKD3, PLA1A, CCR1, SPIC, ENPP3, PKD1L1-AS1, BNIP3, LOC145474, MAPKAPK2, C1orf87, POGLUT3, MIR1305,
MIR376C, ZPBP, MIR2053, RAD21L1, CCDC87, ACSBG2, SIGLEC8, GRAMD1A, VSIG10L, REEP6, PEX39, EGLN3, EPHA7, MIR3194, MIR1276, DLL3, NMUR1, LOC644145, FERMT1, ZNF404, ZNF394, LINC02381, ZNF572, RSPH1, LPCAT2,
CSMD3, ELAPOR1, ALCAM, SAT1, GPR82, AVPR1A, HOXB5, CBLL2, BOK, CREB5, MIR3173, MIR20B, MIR4328, PEX5L, OLAH, RBL2, PAAF1, PAMR1, MIR548G, RUNX1, HMGCS2, TFAP2A, HCN3, EPS8, NAB1,
LRP2BP, MIR643, MIR300, GLYATL3, METTL27, NFE2L3, PAG1, HPN, FLJ16779, MIR27B, MIR620, OMD, MIR548I3, NAALAD2, OMA1, MIR296, SURF4, ETNK2, HOXB6, GSTO2, MLF1, CFAP251, VNN2, LOC730102, INSIG1,
LOC283038, CPNE8, MT1F, ZNF43, MIRLET7F1, ACTR3C, MICAL2, CLECL1, REM1, VAV1, SAMD9, OSCP1, F2R, CDC14A, AFM, MIR205, NDST1, HHLA1, UBE2Q2, OCM, TOX3, ABAT, SERINC3, SYCP3, DYNLT5,
GALNT12, MIR4264, CTXN3, TFPI2, PDC, RASGRF1, ZC3H12D, PIERCE1, HMHB1, SIPA1L2, IFIT3, TMIGD1, UPK1A, BMP4, MIR605, NPVF, KCTD8, LOC100126784, ACE2, MIR3187, MIR624, GALNT3, CADM2, ERBB4, ALDH2,
ZSCAN5B, DLEU2L, ASB15, ZNF117, EMCN, ENTPD2, ASPN, MIR1246, RASSF8, IFFO2, RIMS1, DAPK1, AQP7P1, BCHE, VN1R1, RTTN, MIR1284, TP53I11, ANKRD30A, TACSTD2, GNRH1, CLIC6, MT1G, LOC284632, CATSPERB,
FMN1, ZC3H12C, SHISA4, CDIPT, RWDD2A, AK7, CXCL16, ADCY5, EPB41L4A, TMEM8B, WDR17, MIRLET7A1, HUNK, UPK3A, CA12, TGIF1, PDE11A, JAKMIP2, BST2, GTSF1L, CADPS2, NHSL3, PLN, TRIP10, CAMK4,
BACE2, DCAF11, NOLC1, PTRH1, ATL1, INAVA, IMMP2L, DOCK4, CALB2, PEX19, PGCKA1, MIR577, FOSL2, SLC61A1, ASB11, NPNT, MYO16, GPR162, GNE, LOC389247, PDZK1IP1, HMGA2, TMEM141, TIMP1

Perturbed factor: STAT5 (DataSet_01_279)
